# Cortex RNA M3 Module (Brown) PMID26900923

Organism: Homo sapiens
Source: Enrichr library HDSigDB Human 2021
Set type: gene signatures collected for Huntington's disease research
Resource: https://www.hdinhd.org/

Genes (49):
- AADAC (arylacetamide deacetylase)
- AGXT (alanine--glyoxylate aminotransferase)
- AKR1C1 (aldo-keto reductase family 1 member C1)
- AKR1C2 (aldo-keto reductase family 1 member C2)
- AKR1C3 (aldo-keto reductase family 1 member C3)
- AKR1C4 (aldo-keto reductase family 1 member C4)
- ALB (albumin)
- CES2 (carboxylesterase 2)
- CES3 (carboxylesterase 3)
- CYP1A1 (cytochrome P450 family 1 subfamily A member 1)
- CYP1A2 (cytochrome P450 family 1 subfamily A member 2)
- CYP2A13 (cytochrome P450 family 2 subfamily A member 13)
- CYP2A6 (cytochrome P450 family 2 subfamily A member 6)
- CYP2A7 (cytochrome P450 family 2 subfamily A member 7)
- CYP2C18 (cytochrome P450 family 2 subfamily C member 18)
- CYP2C19 (cytochrome P450 family 2 subfamily C member 19)
- CYP2C9 (cytochrome P450 family 2 subfamily C member 9)
- CYP2D6 (cytochrome P450 family 2 subfamily D member 6 (gene/pseudogene))
- CYP2D7 (cytochrome P450 family 2 subfamily D member 7 (gene/pseudogene))
- CYP3A43 (cytochrome P450 family 3 subfamily A member 43)
- CYP3A5 (cytochrome P450 family 3 subfamily A member 5)
- CYP4A11 (cytochrome P450 family 4 subfamily A member 11)
- CYP4A22 (cytochrome P450 family 4 subfamily A member 22)
- DDX3X (DEAD-box helicase 3 X-linked)
- DDX3Y (DEAD-box helicase 3 Y-linked)
- EIF2S3 (eukaryotic translation initiation factor 2 subunit gamma)
- EIF2S3B (eukaryotic translation initiation factor 2 subunit gamma B)
- FABP1 (fatty acid binding protein 1)
- FGB (fibrinogen beta chain)
- HNF4A (hepatocyte nuclear factor 4 alpha)
- KDM5C (lysine demethylase 5C)
- KDM5D (lysine demethylase 5D)
- KDM6A (lysine demethylase 6A)
- ORM1 (orosomucoid 1)
- ORM2 (orosomucoid 2)
- PZP (PZP alpha-2-macroglobulin like)
- SERPINA3 (serpin family A member 3)
- SULT2A1 (sulfotransferase family 2A member 1)
- UGT2B10 (UDP glucuronosyltransferase family 2 member B10)
- UGT2B11 (UDP glucuronosyltransferase family 2 member B11)
- UGT2B15 (UDP glucuronosyltransferase family 2 member B15)
- UGT2B17 (UDP glucuronosyltransferase family 2 member B17)
- UGT2B28 (UDP glucuronosyltransferase family 2 member B28)
- UGT2B4 (UDP glucuronosyltransferase family 2 member B4)
- UGT2B7 (UDP glucuronosyltransferase family 2 member B7)
- UGT3A1 (UDP glycosyltransferase family 3 member A1)
- UGT3A2 (UDP glycosyltransferase family 3 member A2)
- UROC1 (urocanate hydratase 1)
- UTY (ubiquitously transcribed tetratricopeptide repeat containing, Y-linked)

Study: PMID:26900923
